Organism: Homo sapiens
Source: Harmonizome dataset CMAP Signatures of Differentially Expressed Genes for Small Molecules
Set type: small molecule perturbation
Association: gene-small molecule associations by differential expression of gene following small molecule perturbation
Measurement: gene expression by microarray

Increased expression (100):
ACBD4 AFF4 AHI1 AKAP5 APOBEC3G CCNE2 CDT1 CEACAM6 CHN2 CLDN15 COL1A1 COL5A1 COL9A2 CRY2 CSF1 DAGLA DCAF1 DGKA DNAJB5 EDNRA ELK4 ERO1B FGF1 FHL3 FKRP
FZD1 GAN GK3 GLB1L GPER1 GPR135 GTF2H2B HIC2 HNF1B HROB ICOSLG IDUA IFT27 INPP4A ITGA2B KCNAB2 KCTD13 KCTD14 KIAA0319L KLHL22 KRT8P12 LCAT LRP1 LRRFIP1 MAPK8IP3
MAPT MR1 MYL10 N4BP2L2 NEDD9 NF1 NOD1 NRTN PATZ1 PCDH1 PDGFA PLXND1 POFUT2 PPIL2 PRMT2IP PTPRH PTPRN2 RABGAP1 RECQL5 RETREG1 RPL23AP32 RPS6KA2 RRP12 RUNX1 RUSC2
SCAF4 SERPINI1 SHISAL1 SIDT2 SLC9A8 SPATA6 SPRED2 ST7L STK17A SYMPK TBC1D8B TFEB TIMP4 TMEFF1 TMEM231 TNPO2 TNS1 TPPP TTLL5 URB1 VAV2 ZBTB20 ZC2HC1C ZNF137P ZNF268

Decreased expression (98):
PRR14L, EGF, NFAT5, MACF1, CCNB1, CDCA8, POLL, HJURP, NOCT, TANC2, BORA, NACA2, SLN, HOXC13, EYA4, POMT2, CXCL8, PTPRS, RAB27B, SENP7, H1-3, ZNF446, BFSP1, PSRC1, LIN7B,
RIPK4, CENPE, LINS1, MIS18BP1, H2AC17, H3C3, KLHL36, H2BC11, LIME1, PTK6, CPED1, LPAR3, H1-4, SEMA4D, FBXO2, CENPO, DLGAP5, CENPA, PID1, DEPDC1, CBX4, SCML2, NCS1, RELB, IFI44L,
MTNAP1, MUC3A, H2AC13, BTF3P12, SLC9A2, KLF13, KCNN1, ERCC5, EFNA3, DSPP, ZNF197, F3, OSBP2, PLK1, BMPR2, STEAP4, PRKG2, H1-0, GPRIN2, MTA2, PKD1L1-AS1, LRRK1, LSM14B, KDM7A, HOXC8,
ASB7, ZNF415, TIGD6, PTPN14, KIF13B, DAPP1, ZNF93, H4C3, GTF2A1, H1-6, POLR3D, SPTLC3, NR3C2, SUGCT, KIF23, TM6SF1, KIF18A, SCIN, MACO1, CSGALNACT1, OSMR, SAMD9, NALF1

Set: resveratrol-5084
